Organism: Homo sapiens
Source: Enrichr library LINCS L1000 Chem Pert
Set type: genes differentially expressed after treatment with a drug or compound
Resource: https://clue.io/

Up-regulated or higher (35):
- ADH5 (alcohol dehydrogenase 5 (class III), chi polypeptide)
- AKAP13 (A-kinase anchoring protein 13)
- ALDH18A1 (aldehyde dehydrogenase 18 family member A1)
- ALG8 (ALG8 alpha-1,3-glucosyltransferase)
- APMAP (adipocyte plasma membrane associated protein)
- APOOL (apolipoprotein O like)
- ARHGAP11A (Rho GTPase activating protein 11A)
- ARHGAP26 (Rho GTPase activating protein 26)
- ASMT (acetylserotonin O-methyltransferase)
- ASRGL1 (asparaginase and isoaspartyl peptidase 1)
- ATP6V0E1 (ATPase H+ transporting V0 subunit e1)
- BTF3P11 (basic transcription factor 3 pseudogene 11)
- C2CD5 (C2 calcium dependent domain containing 5)
- C5 (complement C5)
- CDC14B (cell division cycle 14B)
- CDHR1 (cadherin related family member 1)
- CYP2W1 (cytochrome P450 family 2 subfamily W member 1)
- DICER1 (dicer 1, ribonuclease III)
- DRD2 (dopamine receptor D2)
- DYNC1LI2 (dynein cytoplasmic 1 light intermediate chain 2)
- DYNC2LI1 (dynein cytoplasmic 2 light intermediate chain 1)
- ERLIN1 (ER lipid raft associated 1)
- GRID2 (glutamate ionotropic receptor delta type subunit 2)
- HADHA (hydroxyacyl-CoA dehydrogenase trifunctional multienzyme complex subunit alpha)
- IFNA2 (interferon alpha 2)
- ITGA7 (integrin subunit alpha 7)
- KLHL35 (kelch like family member 35)
- LHX1 (LIM homeobox 1)
- MARS1 (methionyl-tRNA synthetase 1)
- MNAT1 (MNAT1 component of CDK activating kinase)
- MRM2 (mitochondrial rRNA methyltransferase 2)
- NAXD (NAD(P)HX dehydratase)
- NFIB (nuclear factor I B)
- SLC27A3 (solute carrier family 27 member 3)
- TMEM230 (transmembrane protein 230)

Down-regulated or lower (41):
ACAA2, ACSF2, ADAM17, ADAMTS2, ADRB3, AMD1, ARL1, BLOC1S1, CASP6, CCHCR1, CD8B, CDC14A, CDKN1C, CEP85, CLDN11, COPZ1, DCAKD, DNAJC6, EED, EGLN1, ERG, GNAS, GOLGA2, GUCY1A2, HESX1,
HLF, HLTF, IFNA14, IFNGR1, IGFBP3, IKBKE, IL11RA, IL12A, IL17RC, KIF18B, KIRREL1, PPP2R5D, PRR14, PTBP2, RFX5, TP53BP1

Gene list: CPC006 HCC515 6H-BRD-K64642496-40.0
